# PACS1

Organism: Homo sapiens
Source: Harmonizome dataset CM4AI KOLF21J CRISPRi Gene Perturbation Atlas
Set type: gene perturbation
Association: gene-gene perturbation associations by differential expression of gene A following perturbation of gene B
Measurement: gene expression by RNA-seq

phosphofurin acidic cluster sorting protein 1. This gene encodes a protein with a putative role in the localization of trans-Golgi network (TGN) membrane proteins. Mouse and rat homologs have been identified and studies of the homologous rat protein indicate a role in directing TGN localization of furin by binding to the protease's phosphorylated cytosolic domain. In addition, the human protein plays a role in HIV-1 Nef-mediated downregulation of cell surface MHC-I molecules to the TGN, thereby enabling HIV-1 to escape immune surveillance. [provided by RefSeq, Jul 2008] (NCBI Entrez Gene Database, 55690)

Increased expression (225):
OOSP1, CFHR3, CACNA2D4, ARSF, LY96, BOLL, ACTL10, TRIM55, ARHGAP30, IL10RA, PKHD1L1, C1orf141, S100Z, PDF, BDKRB2, AKR1C2, KHDC3L, SNAI2, BMP8A, CHRNA4, UPK3B, IL4I1, SELPLG, LAPTM5, TMPRSS11A,
SLC4A10, CD300LG, OR2A5, LOC390937, ELAVL4, PRLHR, TSSK4, IL31RA, UQCRC2, EGFLAM, UCN, SCG2, SAV1, LCN12, KCNE1, LGI1, COPZ2, SLC44A2, ERVK3-1, ATOH1, ACOT12, BRINP2, ARHGEF15, SACK1A, CELA3B,
GJB4, CSTL1, KCNJ4, PRL, OLIG1, C19orf67, GPR22, BMP5, OR1F1, SMIM39, CCDC190, KASH5, PLPP4, ABHD18, IRAG2, GOLGA6L7, SLC7A13, SPATS1, SRGN, FOXN4, H3-4, GARIN6, OR1R1, SPMIP10, LOC114841035,
LRRC8C-DT, PRRT1B, SPAAR, SMIM31, MYMK, H3C12, GLYATL1B, TAF9B, TNFRSF14, APOBEC3H, COX8C, ZAR1L, IL1R1, SBSN, OR2L2, SEMA3G, IL4, ANXA10, DUSP29, CCR6, ABCB11, VSIG8, ABCC12, TMPRSS5, WDR64,
UXS1, MIOX, MYPN, GC, WNT16, XKR3, ZNF441, CLDN9, ZNF679, SERPINA5, TEKT1, CHI3L2, CYP26B1, SIRPG, LENEP, CCDC107, SAMD7, PTPN20, TBXA2R, FAM209A, GOLGA6B, TBPL2, TFAP2D, FNDC9, DNAJB13,
HMGCS2, LCNL1, CERS3, CXCR4, IL21R, HLA-DOB, KCNV1, GPR150, PCDHAC2, CNR2, C10orf105, TEX26, MB, KDM1B, RIIAD1, PDK4, OXGR1, CD28, HSD11B1, VSTM1, SLC17A8, FAM91A1, RFNG, PDCD1LG2, SIGLEC15,
SYNGR4, TAGAP, DAW1, CHST6, MAPK11, SNTN, NRSN1, SORD, AQP10, MROH2A, GPRC5A, ADAM29, NAT16, PADI4, TRPM8, TMPRSS13, AGBL1, SYTL4, CD8B, TWIST1, POTEE, PRAP1, ACKR2, MYO1G, GYS2,
EPO, CMPK2, GH2, STEAP4, PRSS21, CCDC83, LEP, FAM9C, NWD2, CTNNA2, SMYD2, NCCRP1, IGFBP7, ZNF319, LGALSL, MFSD6L, KCNJ10, RTCB, GRAMD2A, VSTM2B, TRHR, SOX7, PRKRA, EIF5, ARMH1,
MAT2B, NFYB, PRKD1, PTPN11, SCFD2, LARP4, NCAPG2, RND3, ARPC5L, ATAT1, MED12, MTURN, SMAD5, TOP1, SKIL, EAF2, ZNF525, ECD, NPIPB4, RABGGTA, DUSP16, RDH12, TNKS, GOSR1, DLAT

Decreased expression (114):
- PACS1 (phosphofurin acidic cluster sorting protein 1)
- RGS20 (regulator of G protein signaling 20)
- APC2 (APC regulator of Wnt signaling pathway 2)
- PCDHA4 (protocadherin alpha 4)
- CLIC2 (CLIC family member 2)
- FUT4 (fucosyltransferase 4)
- APOBEC3B (apolipoprotein B mRNA editing enzyme catalytic subunit 3B)
- POM121L2 (POM121 transmembrane nucleoporin like 2)
- TTLL9 (tubulin tyrosine ligase like 9)
- NLRP2 (NLR family pyrin domain containing 2)
- LDHD (lactate dehydrogenase D)
- EVI2B (ecotropic viral integration site 2B)
- NOD2 (nucleotide binding oligomerization domain containing 2)
- RASSF10 (Ras association domain family member 10)
- CR2 (complement C3d receptor 2)
- SERPINE3 (serpin family E member 3)
- UCP3 (uncoupling protein 3)
- COL8A1 (collagen type VIII alpha 1 chain)
- DENND4C (DENN domain containing 4C)
- S100A2 (S100 calcium binding protein A2)
- SYNE4 (spectrin repeat containing nuclear envelope family member 4)
- GLIS1 (GLIS family zinc finger 1)
- TNS4 (tensin 4)
- CXCL2 (C-X-C motif chemokine ligand 2)
- UNC45B (unc-45 myosin chaperone B)
- CA1 (carbonic anhydrase 1)
- NR4A3 (nuclear receptor subfamily 4 group A member 3)
- MAGEA2 (MAGE family member A2)
- SLC26A9 (solute carrier family 26 member 9)
- PNMA8C (PNMA family member 8C)
- H3C4 (H3 clustered histone 4)
- TERB1 (telomere repeat binding bouquet formation protein 1)
- POU2AF3 (POU class 2 homeobox associating factor 3)
- TMEM276 (transmembrane protein 276)
- ANO3 (anoctamin 3)
- PROC (protein C, inactivator of coagulation factors Va and VIIIa)
- TMEM190 (transmembrane protein 190)
- SHC4 (SHC adaptor protein 4)
- PGA5 (pepsinogen A5)
- COG7 (component of oligomeric golgi complex 7)
- CAPRIN2 (caprin family member 2)
- SCRG1 (stimulator of chondrogenesis 1)
- TAS2R31 (taste 2 receptor member 31)
- ZNF583 (zinc finger protein 583)
- FER1L6 (fer-1 like family member 6)
- CD96 (CD96 molecule)
- PNMA6F (PNMA family member 6F)
- PPP1R3C (protein phosphatase 1 regulatory subunit 3C)
- TTC36 (tetratricopeptide repeat domain 36)
- ANKRD61 (ankyrin repeat domain 61)
- CERKL (CERK like autophagy regulator)
- GSTO2 (glutathione S-transferase omega 2)
- ZNF296 (zinc finger protein 296)
- DNAH12 (dynein axonemal heavy chain 12)
- MAN2A2 (mannosidase alpha class 2A member 2)
- ACKR3 (atypical chemokine receptor 3)
- PRAM1 (PML-RARA regulated adaptor molecule 1)
- TBC1D28 (TBC1 domain family member 28)
- CLPB (ClpB family mitochondrial disaggregase)
- IL12A (interleukin 12A)
- UPK1A (uroplakin 1A)
- SHISA3 (shisa family member 3)
- MTCL2 (microtubule crosslinking factor 2)
- TRIB1 (tribbles pseudokinase 1)
- SEL1L3 (SEL1L family member 3)
- SVOPL (SVOP like)
- ARL9 (ARF like GTPase 9)
- APOA1 (apolipoprotein A1)
- OSBP2 (oxysterol binding protein 2)
- IL32 (interleukin 32)
- COPS8 (COP9 signalosome subunit 8)
- CPA6 (carboxypeptidase A6)
- MAN2B2 (mannosidase alpha class 2B member 2)
- MAP3K12 (mitogen-activated protein kinase kinase kinase 12)
- GUCA1B (guanylate cyclase activator 1B)
- JAKMIP1 (janus kinase and microtubule interacting protein 1)
- UBE2K (ubiquitin conjugating enzyme E2 K)
- ASGR1 (asialoglycoprotein receptor 1)
- FABP3 (fatty acid binding protein 3)
- SUMF1 (sulfatase modifying factor 1)
- PIGH (phosphatidylinositol glycan anchor biosynthesis class H)
- PFDN2 (prefoldin subunit 2)
- KCNMB4 (potassium calcium-activated channel subfamily M regulatory beta subunit 4)
- SLC12A6 (solute carrier family 12 member 6)
- PDE4B (phosphodiesterase 4B)
- ANTKMT (adenine nucleotide translocase lysine methyltransferase)
- FBXO34 (F-box protein 34)
- FAM111B (FAM111 trypsin like peptidase B)
- ZNF644 (zinc finger protein 644)
- NPDC1 (neural proliferation, differentiation and control 1)
- PGRMC2 (progesterone receptor membrane component 2)
- TINAGL1 (tubulointerstitial nephritis antigen like 1)
- KIZ (kizuna centrosomal protein)
- GLDC (glycine decarboxylase)
- MASTL (microtubule associated serine/threonine kinase like)
- OOEP (oocyte expressed protein)
- CDC73 (cell division cycle 73)
- CSNK1E (casein kinase 1 epsilon)
- H2BC5 (H2B clustered histone 5)
- RAVER1 (ribonucleoprotein, PTB binding 1)
- TARS1 (threonyl-tRNA synthetase 1)
- ZNF214 (zinc finger protein 214)
- EPS15 (epidermal growth factor receptor pathway substrate 15)
- AARS1 (alanyl-tRNA synthetase 1)
- MTFR1 (mitochondrial fission regulator 1)
- MBOAT2 (membrane bound glycerophospholipid O-acyltransferase 2)
- CFAP221 (cilia and flagella associated protein 221)
- TMEM187 (transmembrane protein 187)
- MAT1A (methionine adenosyltransferase 1A)
- DNAH6 (dynein axonemal heavy chain 6)
- PAX5 (paired box 5)
- TCEANC (transcription elongation factor A N-terminal and central domain containing)
- CNGA4 (cyclic nucleotide gated channel subunit alpha 4)
- C7orf25 (chromosome 7 open reading frame 25)
